Gene set: CPC006 HA1E 6H-BRD-K86574132-48.0
Species: Homo sapiens
Database: Enrichr library LINCS L1000 Chem Pert
Set type: genes differentially expressed after treatment with a drug or compound
Resource: https://clue.io/

Up-regulated or higher (54):
- AASS (aminoadipate-semialdehyde synthase)
- ABCA4 (ATP binding cassette subfamily A member 4)
- ADCY2 (adenylate cyclase 2)
- ADH5 (alcohol dehydrogenase 5 (class III), chi polypeptide)
- ALDH18A1 (aldehyde dehydrogenase 18 family member A1)
- ALDH3A2 (aldehyde dehydrogenase 3 family member A2)
- AP2S1 (adaptor related protein complex 2 subunit sigma 1)
- ASRGL1 (asparaginase and isoaspartyl peptidase 1)
- BDKRB2 (bradykinin receptor B2)
- C2CD5 (C2 calcium dependent domain containing 5)
- C5 (complement C5)
- CA4 (carbonic anhydrase 4)
- CCL25 (C-C motif chemokine ligand 25)
- CD40 (CD40 molecule)
- CDH3 (cadherin 3)
- CDHR1 (cadherin related family member 1)
- CEP76 (centrosomal protein 76)
- CPD (carboxypeptidase D)
- CUL9 (cullin 9)
- CYP2W1 (cytochrome P450 family 2 subfamily W member 1)
- CYP3A43 (cytochrome P450 family 3 subfamily A member 43)
- DCAF10 (DDB1 and CUL4 associated factor 10)
- DICER1 (dicer 1, ribonuclease III)
- DNAH9 (dynein axonemal heavy chain 9)
- DTL (denticleless E3 ubiquitin protein ligase adapter)
- EPS8L1 (EPS8 signaling adaptor L1)
- ERLIN1 (ER lipid raft associated 1)
- FBXO9 (F-box protein 9)
- FERMT2 (FERM domain containing kindlin 2)
- FLJ42627 (uncharacterized LOC645644)
- GRID2 (glutamate ionotropic receptor delta type subunit 2)
- GRIK1 (glutamate ionotropic receptor kainate type subunit 1)
- HDAC6 (histone deacetylase 6)
- HSD17B11 (hydroxysteroid 17-beta dehydrogenase 11)
- HSP90B1 (heat shock protein 90 beta family member 1)
- HSPH1 (heat shock protein family H (Hsp110) member 1)
- MELK (maternal embryonic leucine zipper kinase)
- MNAT1 (MNAT1 component of CDK activating kinase)
- PAX4 (paired box 4)
- PLCE1 (phospholipase C epsilon 1)
- PTK2B (protein tyrosine kinase 2 beta)
- PTN (pleiotrophin)
- RBM15B (RNA binding motif protein 15B)
- SLC27A3 (solute carrier family 27 member 3)
- SMNDC1 (survival motor neuron domain containing 1)
- SNCA (synuclein alpha)
- STUM (stum, mechanosensory transduction mediator homolog)
- SYNGR3 (synaptogyrin 3)
- TANK (TRAF family member associated NFKB activator)
- TBC1D31 (TBC1 domain family member 31)
- TRIM13 (tripartite motif containing 13)
- UBE2C (ubiquitin conjugating enzyme E2 C)
- WASHC3 (WASH complex subunit 3)
- WWC2 (WW and C2 domain containing 2)

Down-regulated or lower (10):
AKTIP, AP1M2, ARHGAP28, CA12, CEP135, FAM120A, LHCGR, PPP2R5D, ZNF862, ZNF91
